KUC104542N
Homo sapiens, Enrichr library LINCS L1000 Chem Pert Consensus Sigs

Set type: genes differentially expressed after treatment with a drug or compound
Resource: https://maayanlab.cloud/sigcom-lincs/#/Download

Up-regulated or higher (246):
PDCD4, CAPN6, DMD, LAMP3, CTSC, TRIM29, MX1, HPGD, ISG15, SIX1, SIK1, INAVA, HSPA2, SQLE, FDPS, DDX3X, NOTCH1, GNAI1, SERPINB7, AKR1B10, DHRS9, PPIF, HOXA5, CCL19, IFIT1,
TYRP1, PELI1, LTBP1, CHRDL1, CRK, TSPAN13, PRODH, HMGCS1, HSPA8, FHL1, HAL, AOC3, SPARCL1, DUSP5, CALML5, FBXW7, OASL, MRPL15, DAAM1, SCD, LPCAT1, CXCL12, SMTN, CCL21, ECHDC1,
KRT6A, CEACAM1, SLC12A2, NUP93, S100A8, MICALL1, RPS6KA1, GPR153, LIMK2, FXYD3, S100P, PYGB, PPARG, APOD, PLAC8, RUNX3, SLC26A2, GAS1, PTPN1, COA3, GPM6B, SAMM50, SCGB1D2, PLK1, EDNRB,
IFI44L, GPX7, KRT14, SYNM, S100A7, UPK1B, IFIT2, FGFBP1, CARD10, ADAM28, IFI27, HOXD1, DHRS2, RPS6KA5, OAS2, CD74, SCO2, TSPAN8, TMEM50B, LYVE1, ATP1A2, SCGB1A1, SLC20A1, C7, RRP12,
PPP3CA, SORBS1, ADH5, CFAP298, MYCN, MARCKS, ADIRF, TARP, STK10, MNAT1, CLTB, AKR1C3, CD22, FBXL12, HSPB8, QKI, HOXB2, NPTX2, ENTPD3, ITIH5, TOX3, NFIB, FABP5, DCUN1D4, ABCG1,
CRELD2, KRT20, MX2, KIF5C, SMC1A, PXMP2, ADORA2B, ADRA2A, MYBPC1, IFRD2, ACSF2, SUZ12, BASP1, MYH11, TFPI2, PLLP, ADH1B, ANGPT1, AHNAK2, RSAD2, S100A14, CFD, AKAP12, ARHGAP25, ELOC,
EGR3, FABP4, THBD, AKR1C2, PRPF4, CD36, NR2F6, ALDOA, TGFBR2, S100A2, ASPH, NOP16, CIDEC, JAG1, UBFD1, SERPINB5, SPIB, EPAS1, RRS1, TNS3, DCBLD2, WIF1, LYZ, PEX11A, SRPX,
PDZD2, ABCA1, ROBO1, BMP6, KRT5, MCL1, ADGRL2, NDP, RAPGEF2, NID1, FAM3C, SPRY2, CCNB1, CRIP1, EAF2, HACD3, SCGB2A1, MEIS1, ZBTB1, ITGB3, SP110, TNC, PLPP1, MS4A1, TGFA,
GPX3, SELENOP, SNAI2, PTPRZ1, ADARB1, LAP3, AKR1C1, PLN, SEMA3C, ALDH1A3, C2CD2, PREPL, PSMD2, CXCL10, CAV1, TMEM100, MPO, CXCL13, EPHX1, MCAM, TOB1, TLR4, PLP1, UBE2E3, CYP4B1,
MAMLD1, PEG3, TRIM22, LPXN, LPP, HOMER3, NFATC3, ADRB2, BANK1, PAX5, ID1, FOSB, NR2F1, HSD17B2, ADAM19, RAB11FIP1, AQP3, TXNDC9, MARCKSL1, ZNF589, FHOD3

Down-regulated or lower (245):
PCCB, NUP85, NEO1, TENM1, ARHGAP29, RAB17, TMEM158, SMURF2, SYNGR2, KLHDC10, SLC7A8, GPR37, PALLD, PRKCH, MID1IP1, CAPG, SFRP4, STAM, ST14, ZFPM2, TAX1BP3, CLDN4, GRIA2, ACVR1B, BDKRB1,
VEGFA, ASNS, ATF3, AEBP1, P4HTM, GSTP1, SHTN1, SELENBP1, KRAS, TMEM176A, ABCC4, CLIC4, MAP3K5, IGFBP2, TRIP6, GANAB, GUSB, SERPINE2, APLP2, ANKRD10, TNFRSF11B, TNFSF4, NAMPT, HLA-B, ECHDC2,
MYO6, C1S, PAK1, OLFM4, FAF1, PAN2, SESN1, ITGAE, SNX10, DHRS7, SULT1C2, MYOF, PMP22, MMP7, PDZK1IP1, NHERF1, FLRT3, TMSB15A, KRT18, DCN, BEX1, SPON2, GATA3, SPSB3, SHMT2,
CDC42, STC1, WWOX, VAT1, CHAC1, NFKBIA, SLC12A8, GNG10, KIF14, RAB25, NOX4, PDGFRL, PCSK1, COBL, MXRA5, PLBD1, FZD2, COL5A1, C1R, ME1, PSPH, DDIT4, FXYD2, EEIG1, COL5A2,
CDC20, SLC3A2, TLK2, OAZ1, P4HA2, EFEMP1, COL10A1, CD55, PRC1, ITGB1, KRT19, ARHGEF10, ELF3, CDH1, SELENOF, SMCO4, COL3A1, ICA1, CPVL, CLIC1, CDKN1B, NPY, GSTK1, COL11A1, MAPKAPK5,
GAS7, EMX2, ASS1, E2F2, SPINK1, CMTM6, DDAH2, SERPINF1, SOX9, WFDC2, COL6A2, NFE2L2, FIS1, TMEM243, ALDH1A2, CRISPLD2, ST6GALNAC5, ACTB, CHN2, VCAM1, CLDN7, CLEC5A, ATP5PD, PIN1, DEPP1,
HBP1, CLEC11A, IFT122, CA12, ENO2, PIH1D1, SAV1, HP, CITED1, CFI, APOLD1, CHI3L1, LTF, FLOT1, ADM, CFB, PLAU, IFITM3, IGFBP5, ACOT9, SLC7A11, SORD, EIF1AY, PGD, ARAP2,
C3, POLR2E, DPYD, ATP6V0E2, CAMK1, PPFIA1, CD99, TNFAIP6, CDC34, PTX3, THBS2, HLA-C, TGIF1, EPS8, AMDHD2, WIPI2, SOD2, UCHL1, FBP1, CAMKK2, JPT1, SPTLC1, ABHD10, NID2, TACSTD2,
CPB1, IGSF1, HERPUD1, CXCR4, HLA-F, GADD45A, PPL, NMU, TMEM176B, DRAM1, EVL, UBB, RCBTB2, ARMCX3, LOX, CTSK, RCAN1, CRISP3, TNFRSF12A, RGS16, MXRA8, SLC27A5, VCAN, SCN3A, ALOX5,
TNFRSF21, UGT2B28, INHBE, HLA-DQA1, STC2, EIF2AK1, MMP11, ELP1, IFITM2, ALOX5AP, GTPBP8, BEX3, SERPING1, LEF1, CASP2, LTA4H, GLG1, ANXA5, EEF1A2, EPCAM
